Organism: Homo sapiens
Source: Harmonizome dataset Tahoe Therapeutics Tahoe 100M Perturbation Atlas
Set type: drug perturbation
Association: gene-drug perturbation associations by differential expression of gene following drug perturbation
Measurement: gene expression by RNA-seq

Increased expression (100):
- RPS6 (ribosomal protein S6)
- RPS8 (ribosomal protein S8)
- DLG1 (discs large MAGUK scaffold protein 1)
- RPL35A (ribosomal protein L35a)
- RAB7A (RAB7A, member RAS oncogene family)
- IL1RAPL1 (interleukin 1 receptor accessory protein like 1)
- ERRFI1 (ERBB receptor feedback inhibitor 1)
- RPL5 (ribosomal protein L5)
- HMGA1 (high mobility group AT-hook 1)
- EFNA5 (ephrin A5)
- RPL12 (ribosomal protein L12)
- PTMA (prothymosin alpha)
- ZNF292 (zinc finger protein 292)
- WSB1 (WD repeat and SOCS box containing 1)
- RPL17-C18orf32 (RPL17-C18orf32 readthrough)
- NFAT5 (nuclear factor of activated T cells 5)
- FTL (ferritin light chain)
- RPL37A (ribosomal protein L37a)
- RPL31 (ribosomal protein L31)
- RPL11 (ribosomal protein L11)
- RPL36 (ribosomal protein L36)
- RPL26 (ribosomal protein L26)
- SRGAP1 (SLIT-ROBO Rho GTPase activating protein 1)
- PPP2R2A (protein phosphatase 2 regulatory subunit Balpha)
- ESYT2 (extended synaptotagmin 2)
- FNIP1 (folliculin interacting protein 1)
- BIRC6 (baculoviral IAP repeat containing 6)
- SPAG9 (sperm associated antigen 9)
- GCNT2 (glucosaminyl (N-acetyl) transferase 2 (I blood group))
- TANC2 (tetratricopeptide repeat, ankyrin repeat and coiled-coil containing 2)
- HSP90AA1 (heat shock protein 90 alpha family class A member 1)
- SETD5 (SET domain containing 5)
- GOLGA4 (golgin A4)
- RPS23 (ribosomal protein S23)
- RPS29 (ribosomal protein S29)
- RPL38 (ribosomal protein L38)
- RPL13A (ribosomal protein L13a)
- NAMPT (nicotinamide phosphoribosyltransferase)
- RNF145 (ring finger protein 145)
- TNFRSF10B (TNF receptor superfamily member 10b)
- RPS25 (ribosomal protein S25)
- TMSB4X (thymosin beta 4 X-linked)
- YEATS2 (YEATS domain containing 2)
- RPL27 (ribosomal protein L27)
- RPL7A (ribosomal protein L7a)
- MBNL2 (muscleblind like splicing regulator 2)
- RPS12 (ribosomal protein S12)
- RPL36A (ribosomal protein L36a)
- ANKRD17 (ankyrin repeat domain 17)
- CENPF (centromere protein F)
- GBE1 (1,4-alpha-glucan branching enzyme 1)
- RPS10 (ribosomal protein S10)
- RPL37 (ribosomal protein L37)
- SBF2 (SET binding factor 2)
- RPS13 (ribosomal protein S13)
- LUC7L3 (LUC7 like 3 pre-mRNA splicing factor)
- GPRC5A (G protein-coupled receptor class C group 5 member A)
- RPL35 (ribosomal protein L35)
- RPLP1 (ribosomal protein lateral stalk subunit P1)
- RACK1 (receptor for activated C kinase 1)
- PNISR (PNN interacting serine and arginine rich protein)
- MAP4K5 (mitogen-activated protein kinase kinase kinase kinase 5)
- QKI (QKI, KH domain containing RNA binding)
- RPS24 (ribosomal protein S24)
- RPL34 (ribosomal protein L34)
- KPNB1 (karyopherin subunit beta 1)
- MORF4L2 (mortality factor 4 like 2)
- TRIO (trio Rho guanine nucleotide exchange factor)
- ARID4B (AT-rich interaction domain 4B)
- MINDY2 (MINDY lysine 48 deubiquitinase 2)
- ANKRD12 (ankyrin repeat domain 12)
- RPS27 (ribosomal protein S27)
- ERO1A (endoplasmic reticulum oxidoreductase 1 alpha)
- EHBP1 (EH domain binding protein 1)
- NUP58 (nucleoporin 58)
- TNPO3 (transportin 3)
- RAB6A (RAB6A, member RAS oncogene family)
- RPLP2 (ribosomal protein lateral stalk subunit P2)
- PRKRIP1 (PRKR interacting protein 1)
- PUM2 (pumilio RNA binding family member 2)
- RPLP0 (ribosomal protein lateral stalk subunit P0)
- HIVEP1 (HIVEP zinc finger 1)
- EIF1 (eukaryotic translation initiation factor 1)
- WAC (WW domain containing adaptor with coiled-coil)
- AKAP9 (A-kinase anchoring protein 9)
- EIF5B (eukaryotic translation initiation factor 5B)
- PIK3C2A (phosphatidylinositol-4-phosphate 3-kinase catalytic subunit type 2 alpha)
- SPIRE1 (spire type actin nucleation factor 1)
- EPHA4 (EPH receptor A4)
- GARS1 (glycyl-tRNA synthetase 1)
- RPL19 (ribosomal protein L19)
- CDK19 (cyclin dependent kinase 19)
- PIAS2 (protein inhibitor of activated STAT 2)
- MEF2A (myocyte enhancer factor 2A)
- RPS21 (ribosomal protein S21)
- RLF (RLF zinc finger)
- RPS16 (ribosomal protein S16)
- S100A9 (S100 calcium binding protein A9)
- TOP2A (DNA topoisomerase II alpha)
- RPS19 (ribosomal protein S19)

Decreased expression (100):
UBC, VIM, AHNAK, TM4SF1, EEF2, HSP90AB1, TMSB10, JUN, HSPA5, HSP90B1, NPM1, PSD3, MT1X, LOC112694756, ENO1, CANX, SCD, TP63, POTEF, RPS27A, DNAJC5, BIRC3, EMP1, MT2A, MYH9,
EIF4A1, SRRM2, CMIP, MACF1, APP, DST, LDHA, PDIA4, BCAR3, CD44, APLP2, MCL1, SDC4, PCBP2, WWTR1, CAPRIN2, ASAP1, SET, SFPQ, EZR, HSPA9, HNRNPA2B1, CFLAR, SERPINA3, ARHGAP5,
SOD2, PLEKHA4, DYNC1H1, NT5E, SPTAN1, KTN1, UAP1, ATP2B4, TGM2, CALR, HNRNPU, EIF4A2, DNTTIP1, PHLDA1, ZBTB38, NPAS2, ASAP2, RPL3, SMURF2, SETX, EIF4G1, HNRNPUL2, TPM3, RNF213, ITGB1,
RIGI, TXNRD1, PARP14, HNRNPA1, ZSWIM6, VMP1, OAS3, ZMYND8, TRIP12, PKM, CTNNA1, BICD1, DDX60L, DIAPH1, PLSCR1, BRD2, HDLBP, SP100, DSCAM, MLPH, S100A6, WDR27, H1-0, SUPT6H, PHLDB2

Gene list: Hydroxyurea_MIA PaCa-2
Hydroxyurea perturbation in MIA PaCa-2 cell line (Tahoe Therapeutics)
